Organism: Homo sapiens
Source: Harmonizome dataset LINCS L1000 CMAP Signatures of Differentially Expressed Genes for Small Molecules
Set type: small molecule perturbation
Association: gene-small molecule associations by differential expression of gene following small molecule perturbation
Measurement: gene expression by L1000 assay

Increased expression (73):
1060P11.3, A2M, ACP3, ATP1A2, ATP6V0B, BAMBI, BCL6, BRD2, CA2, CA4, CD36, CELF2, CLU, CPB1, CPE, CXADR, CXCL9, CYP4B1, DUSP22, ENPP2, EZH2, F11R, FASTKD5, FST, GADD45B,
GPM6B, GSN, GSTA1, H2BC8, H4C3, HMGCS1, HSD17B2, ID1, IDI1, IDO1, ISOC1, JUND, KRT5, MAN1A1, MAP1LC3B, MMP9, MPO, MSMB, NPTX2, OLFM4, ORM1, PELI1, PLAGL1, PPP1R16B, PPP1R3C,
PRDX2, PRG2, PRKAR2B, RGCC, RNASE4, RNF11, ROBO1, S100P, SCGB1D2, SFN, SLC6A8, SOD2, SQLE, SST, STOM, STS, TARP, TGFBR2, TMEM158, TMEM47, TUBB2A, XIST, ZFP36L2

Decreased expression (47):
- ABAT (4-aminobutyrate aminotransferase)
- ANKRD10 (ankyrin repeat domain 10)
- ASXL2 (ASXL transcriptional regulator 2)
- BAZ1A (bromodomain adjacent to zinc finger domain 1A)
- C1RL (complement C1r subcomponent like)
- CCNF (cyclin F)
- CDK12 (cyclin dependent kinase 12)
- CMAHP (cytidine monophospho-N-acetylneuraminic acid hydroxylase, pseudogene)
- CSTF3 (cleavage stimulation factor subunit 3)
- CX3CR1 (C-X3-C motif chemokine receptor 1)
- DEFB1 (defensin beta 1)
- DHRS2 (dehydrogenase/reductase 2)
- EHBP1 (EH domain binding protein 1)
- FOXD1 (forkhead box D1)
- GLS (glutaminase)
- GOLGA8A (golgin A8 family member A)
- GRAMD2B (GRAM domain containing 2B)
- HLA-DQA1 (major histocompatibility complex, class II, DQ alpha 1)
- HMGA2 (high mobility group AT-hook 2)
- HOXC6 (homeobox C6)
- KIF14 (kinesin family member 14)
- KRT7 (keratin 7)
- LOC100505650
- MBNL2 (muscleblind like splicing regulator 2)
- MET (MET proto-oncogene, receptor tyrosine kinase)
- MTA1 (metastasis associated 1)
- MX2 (MX dynamin like GTPase 2)
- NUP62 (nucleoporin 62)
- PAX8 (paired box 8)
- PCGF2 (polycomb group ring finger 2)
- PFKP (phosphofructokinase, platelet)
- PIK3R4 (phosphoinositide-3-kinase regulatory subunit 4)
- PIP4K2B (phosphatidylinositol-5-phosphate 4-kinase type 2 beta)
- PPP1R10 (protein phosphatase 1 regulatory subunit 10)
- RAC2 (Rac family small GTPase 2)
- RPL31 (ribosomal protein L31)
- S100A2 (S100 calcium binding protein A2)
- SLPI (secretory leukocyte peptidase inhibitor)
- SPATA20 (spermatogenesis associated 20)
- STXBP1 (syntaxin binding protein 1)
- SYNRG (synergin gamma)
- TASOR (transcription activation suppressor)
- TGM2 (transglutaminase 2)
- TIMM9 (translocase of inner mitochondrial membrane 9)
- TMEM100 (transmembrane protein 100)
- TNFRSF10B (TNF receptor superfamily member 10b)
- WNT5A (Wnt family member 5A)

Gene list: BRD-K53423944_6-[4-(3-chlorophenyl)piperazin-1-yl]-3-cyclohexylpyrimidine-2,4(1H,3H)-dione_HA1E_6.0_h_10.0_um
